# Lapatinib ditosylate_NCI-H1792

Organism: Homo sapiens
Source: Harmonizome dataset Tahoe Therapeutics Tahoe 100M Perturbation Atlas
Set type: drug perturbation
Association: gene-drug perturbation associations by differential expression of gene following drug perturbation
Measurement: gene expression by RNA-seq

Lapatinib ditosylate perturbation in NCI-H1792 cell line (Tahoe Therapeutics)

Increased expression (100):
- SMAD3 (SMAD family member 3)
- GAPDH (glyceraldehyde-3-phosphate dehydrogenase)
- ABTB2 (ankyrin repeat and BTB domain containing 2)
- SOD2 (superoxide dismutase 2)
- PCBP2 (poly(rC) binding protein 2)
- HIVEP2 (HIVEP zinc finger 2)
- NAV2 (neuron navigator 2)
- GRB10 (growth factor receptor bound protein 10)
- GPRC5A (G protein-coupled receptor class C group 5 member A)
- GFPT2 (glutamine--fructose-6-phosphate transaminase 2)
- FTH1 (ferritin heavy chain 1)
- SERPINE1 (serpin family E member 1)
- CD44 (CD44 molecule (IN blood group))
- PHLDA1 (pleckstrin homology like domain family A member 1)
- SLC6A6 (solute carrier family 6 member 6)
- TGM2 (transglutaminase 2)
- MYC (MYC proto-oncogene, bHLH transcription factor)
- LOXL2 (lysyl oxidase like 2)
- HMGA1 (high mobility group AT-hook 1)
- NFATC2 (nuclear factor of activated T cells 2)
- NDRG1 (N-myc downstream regulated 1)
- ADAMTS14 (ADAM metallopeptidase with thrombospondin type 1 motif 14)
- SIPA1L1 (signal induced proliferation associated 1 like 1)
- VEGFA (vascular endothelial growth factor A)
- ANKRD28 (ankyrin repeat domain 28)
- PLOD2 (procollagen-lysine,2-oxoglutarate 5-dioxygenase 2)
- MAGI2 (membrane associated guanylate kinase, WW and PDZ domain containing 2)
- ECE1 (endothelin converting enzyme 1)
- ANGPTL4 (angiopoietin like 4)
- HNRNPA1 (heterogeneous nuclear ribonucleoprotein A1)
- IFI44L (interferon induced protein 44 like)
- LDHA (lactate dehydrogenase A)
- CA12 (carbonic anhydrase 12)
- EIF2AK2 (eukaryotic translation initiation factor 2 alpha kinase 2)
- MYH9 (myosin heavy chain 9)
- IMMP2L (inner mitochondrial membrane peptidase subunit 2)
- PABPC1 (poly(A) binding protein cytoplasmic 1)
- GBE1 (1,4-alpha-glucan branching enzyme 1)
- EEF1A1 (eukaryotic translation elongation factor 1 alpha 1)
- LAMC1 (laminin subunit gamma 1)
- ATP2B1 (ATPase plasma membrane Ca2+ transporting 1)
- FAM20C (FAM20C golgi associated secretory pathway kinase)
- SHB (SH2 domain containing adaptor protein B)
- MYO10 (myosin X)
- BACE2 (beta-secretase 2)
- HSPA8 (heat shock protein family A (Hsp70) member 8)
- LRMDA (leucine rich melanocyte differentiation associated)
- SEPTIN9 (septin 9)
- TGFB1 (transforming growth factor beta 1)
- LGALS12 (galectin 12)
- PPP1R15A (protein phosphatase 1 regulatory subunit 15A)
- NTN4 (netrin 4)
- FLNB (filamin B)
- IFIT2 (interferon induced protein with tetratricopeptide repeats 2)
- ITGA2 (integrin subunit alpha 2)
- MT2A (metallothionein 2A)
- MX2 (MX dynamin like GTPase 2)
- FHIP1A (FHF complex subunit HOOK interacting protein 1A)
- OAS2 (2'-5'-oligoadenylate synthetase 2)
- OAS3 (2'-5'-oligoadenylate synthetase 3)
- CFB (complement factor B)
- IFI6 (interferon alpha inducible protein 6)
- ERO1A (endoplasmic reticulum oxidoreductase 1 alpha)
- SOX9 (SRY-box transcription factor 9)
- SPTBN1 (spectrin beta, non-erythrocytic 1)
- LRP1B (LDL receptor related protein 1B)
- CCSER1 (coiled-coil serine rich protein 1)
- SEMA4B (semaphorin 4B)
- ICAM1 (intercellular adhesion molecule 1)
- GANAB (glucosidase II alpha subunit)
- ZNRF1 (zinc and ring finger 1)
- PLEC (plectin)
- ARRDC3 (arrestin domain containing 3)
- FOSB (FosB proto-oncogene, AP-1 transcription factor subunit)
- ITPR2 (inositol 1,4,5-trisphosphate receptor type 2)
- B2M (beta-2-microglobulin)
- FAM219A (family with sequence similarity 219 member A)
- NCOR2 (nuclear receptor corepressor 2)
- WWOX (WW domain containing oxidoreductase)
- ZC3HAV1 (zinc finger CCCH-type containing, antiviral 1)
- INTS6 (integrator complex subunit 6)
- EEF2 (eukaryotic translation elongation factor 2)
- SFPQ (splicing factor proline and glutamine rich)
- APLP2 (amyloid beta precursor like protein 2)
- TTC28 (tetratricopeptide repeat domain 28)
- MX1 (MX dynamin like GTPase 1)
- ZMIZ1 (zinc finger MIZ-type containing 1)
- GYS1 (glycogen synthase 1)
- RHCG (Rh family C glycoprotein)
- MAST4 (microtubule associated serine/threonine kinase family member 4)
- LGALS3 (galectin 3)
- EEF1G (eukaryotic translation elongation factor 1 gamma)
- RARB (retinoic acid receptor beta)
- SLC7A5 (solute carrier family 7 member 5)
- RFFL (ring finger and FYVE like domain containing E3 ubiquitin protein ligase)
- DHRS3 (dehydrogenase/reductase 3)
- IRAK2 (interleukin 1 receptor associated kinase 2)
- FOSL1 (FOS like 1, AP-1 transcription factor subunit)
- CRIM1 (cysteine rich transmembrane BMP regulator 1)
- GPR176 (G protein-coupled receptor 176)

Decreased expression (100):
HSPA5, HSP90B1, TMSB10, CXCL8, VIM, CD55, NAMPT, GOLGA4, RBM39, PDE4D, PTMA, FN1, USP34, PSD3, LMAN1, SCD, TFPI2, STC1, RICTOR, PTPN12, ARHGAP5, OSMR, TAS2R14, SERPINE2, HMGA2,
CDH13, DPYD, DLG1, GLCCI1, MEF2A, HDLBP, RPLP1, SEMA3A, JMJD1C, ABCA1, RAB1A, GFPT1, CANX, ZMYND8, APBB2, BTG1, SRGAP1, SETD5, BZW1, SEC31A, NPC1, NF1, PTGS2, S100A6, TTC3,
FTL, ITPR1, HIF1A, RABGEF1, RAP1B, KDM3A, RBMS3, KMT2C, BIRC6, EIF1, ZFAND3, OXSR1, IER3, GNAS, OXR1, CNOT2, RIOK3, TMSB4X, TRPC4AP, PRRC2C, ASH1L, MON2, ITGB1, GCC2, NCOA7,
RPS24, CSGALNACT1, KPNB1, HM13, PGK1, VMP1, OGA, TMEM165, MTSS1, PDIA3, HERC4, CFDP1, PJA2, MECOM, ZNF804A, RALA, ZFC3H1, TMEM263, DENND4A, DDIT3, VCL, RASSF8, SLC5A3, YWHAZ, ANKIB1
